# Increased/decreased drug resistance in hTERT-RPE1, Camptothecin 5 nM

Organism: Homo sapiens
Source: BioGRID ORCS
Library: TKOv2 (CRISPRn, knockout, Cas9)
Format: Pool, positive and negative selection
Genes scored: 17264
Analysis: DrugZ
Hit criterion: Score.1 (Z-score) < -3.0 OR Score.1 (Z-score) > 6.0
Study: Olivieri M (2020), PMID 32649862

KO of genes with a negative Z-score confers sensitivity to drug, KO of genes with a positive Z-score confers resistance to drug

Hits (69):
- NBN (nibrin): Z-score -12.1
- DSCC1 (DNA replication and sister chromatid cohesion 1): Z-score -9.6
- PTPA (protein phosphatase 2 phosphatase activator): Z-score -9.35
- AUNIP (aurora kinase A and ninein interacting protein): Z-score -8.12
- PARP1 (poly(ADP-ribose) polymerase 1): Z-score -7.93
- MUS81 (MUS81 structure-specific endonuclease subunit): Z-score -7.03
- POLE3 (DNA polymerase epsilon 3, accessory subunit): Z-score -6.63
- ATM (ATM serine/threonine kinase): Z-score -6.62
- BARD1 (BRCA1 associated RING domain 1): Z-score -6.48
- NAA30 (N-alpha-acetyltransferase 30, NatC catalytic subunit): Z-score -6.05
- TRAIP (TRAF interacting protein): Z-score -5.87
- TIPRL (TOR signaling pathway regulator): Z-score -5.37
- KDM8 (lysine demethylase 8 (putative)): Z-score -5.36
- H2AX (H2A.X variant histone): Z-score -5.35
- POLE4 (DNA polymerase epsilon 4, accessory subunit): Z-score -5.19
- STAG2 (STAG2 cohesin complex component): Z-score -5.1
- CAB39 (calcium binding protein 39): Z-score -4.6
- XRCC1 (X-ray repair cross complementing 1): Z-score -4.56
- PALB2 (partner and localizer of BRCA2): Z-score -4.49
- SMAD4 (SMAD family member 4): Z-score -4.4
- RNASEH2B (ribonuclease H2 subunit B): Z-score -4.27
- BRCA1 (BRCA1 DNA repair associated): Z-score -4.25
- FZR1 (fizzy and cell division cycle 20 related 1): Z-score -4.23
- HUWE1 (HECT, UBA and WWE domain containing E3 ubiquitin protein ligase 1): Z-score -4.21
- TADA2B (transcriptional adaptor 2B): Z-score -4.15
- MFSD2B (MFSD2 lysolipid transporter B, sphingolipid): Z-score -4.06
- XRCC3 (X-ray repair cross complementing 3): Z-score -4.03
- DBF4 (DBF4-CDC7 kinase regulatory subunit): Z-score -3.94
- MND1 (meiotic nuclear divisions 1): Z-score -3.87
- ZNF428 (zinc finger protein 428): Z-score -3.85
- UBR4 (ubiquitin protein ligase E3 component n-recognin 4): Z-score -3.85
- PNKP (polynucleotide kinase 3'-phosphatase): Z-score -3.8
- FOXM1 (forkhead box M1): Z-score -3.72
- NACC2 (NACC family member 2): Z-score -3.72
- RAD51B (RAD51 paralog B): Z-score -3.64
- KRT74 (keratin 74): Z-score -3.57
- UBE2M (ubiquitin conjugating enzyme E2 M): Z-score -3.56
- MCPH1 (microcephalin 1): Z-score -3.52
- CUL5 (cullin 5): Z-score -3.51
- GATAD2A (GATA zinc finger domain containing 2A): Z-score -3.51
- XRCC2 (X-ray repair cross complementing 2): Z-score -3.47
- TDP1 (tyrosyl-DNA phosphodiesterase 1): Z-score -3.46
- USP37 (ubiquitin specific peptidase 37): Z-score -3.46
- CIP2A (cellular inhibitor of PP2A): Z-score -3.38
- ANAPC2 (anaphase promoting complex subunit 2): Z-score -3.38
- DDX11 (DEAD/H-box helicase 11): Z-score -3.36
- WWC2 (WW and C2 domain containing 2): Z-score -3.34
- TXNDC17 (thioredoxin domain containing 17): Z-score -3.3
- PAXIP1 (PAX interacting protein 1): Z-score -3.3
- CRYGD (crystallin gamma D): Z-score -3.29
- PDS5B (PDS5 cohesin associated factor B): Z-score -3.27
- MYO7B (myosin VIIB): Z-score -3.24
- PDCD10 (programmed cell death 10): Z-score -3.22
- NSG1 (neuronal vesicle trafficking associated 1): Z-score -3.21
- ADGRG4 (adhesion G protein-coupled receptor G4): Z-score -3.21
- NIPBL (NIPBL cohesin loading factor): Z-score -3.2
- CHTF18 (chromosome transmission fidelity factor 18): Z-score -3.18
- AMBRA1 (autophagy and beclin 1 regulator 1): Z-score -3.16
- NSD3 (nuclear receptor binding SET domain protein 3): Z-score -3.15
- EME1 (essential meiotic structure-specific endonuclease 1): Z-score -3.11
- SKA3 (spindle and kinetochore associated complex subunit 3): Z-score -3.07
- CNOT9 (CCR4-NOT transcription complex subunit 9): Z-score -3.06
- MSH6 (mutS homolog 6): Z-score -3.06
- SLMAP (sarcolemma associated protein): Z-score -3.03
- TRIM43 (tripartite motif containing 43): Z-score -3.02
- NT5DC1 (5'-nucleotidase domain containing 1): Z-score -3.02
- EMC4 (ER membrane protein complex subunit 4): Z-score -3.02
- CAAP1 (caspase activity and apoptosis inhibitor 1): Z-score -3.02
- OR9K2 (olfactory receptor family 9 subfamily K member 2): Z-score -3.01

Cells: hTERT-RPE1 (Retinal Pigment Epithelium Cell Line)
Setup: Drug Exposure, 18 Days, Camptothecin 5 nM
Phenotype: response to chemicals
